Organism: Homo sapiens
Source: Enrichr library LINCS L1000 Chem Pert
Set type: genes differentially expressed after treatment with a drug or compound
Resource: https://clue.io/

Up-regulated or higher (46):
- ACTL7A (actin like 7A)
- BMP15 (bone morphogenetic protein 15)
- COL2A1 (collagen type II alpha 1 chain)
- ZP2 (zona pellucida glycoprotein 2)
- ZPBP (zona pellucida binding protein)
- POLR1HASP (POLR1H antisense, pseudogene)
- APOE (apolipoprotein E)
- USP14 (ubiquitin specific peptidase 14)
- ZNF93 (zinc finger protein 93)
- CCNA2 (cyclin A2)
- LINC01565 (long independently transcribed non-coding RNA 1565)
- AGL (amylo-alpha-1,6-glucosidase and 4-alpha-glucanotransferase)
- ATF7IP (activating transcription factor 7 interacting protein)
- TTC23 (tetratricopeptide repeat domain 23)
- PROS1 (protein S)
- ZNF79 (zinc finger protein 79)
- CD93 (CD93 molecule)
- PTK2B (protein tyrosine kinase 2 beta)
- COPZ2 (coat protein complex I subunit zeta 2)
- HIF3A (hypoxia inducible factor 3 subunit alpha)
- IFT122 (intraflagellar transport 122)
- RASA1 (RAS p21 protein activator 1)
- OGFOD2 (2-oxoglutarate and iron dependent oxygenase domain containing 2)
- CALM1 (calmodulin 1)
- FRS2 (fibroblast growth factor receptor substrate 2)
- GHR (growth hormone receptor)
- DUSP22 (dual specificity phosphatase 22)
- ZNHIT1 (zinc finger HIT-type containing 1)
- CAMK2B (calcium/calmodulin dependent protein kinase II beta)
- ASMT (acetylserotonin O-methyltransferase)
- GAR1 (GAR1 ribonucleoprotein)
- NFIB (nuclear factor I B)
- KLHL21 (kelch like family member 21)
- ZNF839 (zinc finger protein 839)
- GOLGB1 (golgin B1)
- DNAH6 (dynein axonemal heavy chain 6)
- ESRRA (estrogen related receptor alpha)
- ANGEL2 (angel homolog 2)
- NPRL3 (NPR3 like, GATOR1 complex subunit)
- IDH2 (isocitrate dehydrogenase (NADP(+)) 2)
- ZRSR2 (zinc finger CCCH-type, RNA binding motif and serine/arginine rich 2)
- ADH5 (alcohol dehydrogenase 5 (class III), chi polypeptide)
- ELP4 (elongator acetyltransferase complex subunit 4)
- DR1 (down-regulator of transcription 1)
- DNAJC22 (DnaJ heat shock protein family (Hsp40) member C22)
- CCDC144A (coiled-coil domain containing 144A)

Down-regulated or lower (53):
CDC16, TMEM267, GABRP, LAGE3, DUSP4, DTNA, PLEKHH3, NT5DC2, ADAM22, APC2, TUBB6, BCL6, CDC14A, ACTB, EHBP1, TSPAN3, RLBP1, IL1A, PRR14L, HAX1, DUSP3, AGA, SLF2, RFX5, CLDN11,
CES3, STAT5B, ACOX1, IFT81, WNT6, NRIP3, NRIP2, FOLH1, MVB12B, APOOL, GABRG2, CCNC, ARL1, RETSAT, DCAKD, IL6ST, CHML, GUCY1A2, MYL9, LSR, ACTA1, ANXA3, HBB, IRF5, ASGR1,
PAFAH1B3, ANKRD12, FLT1

Gene list: CPC013 MCF7 24H-BRD-K90697054-10.0
